Organism: Homo sapiens
Source: Harmonizome dataset Carcinogenome Chemical Perturbation Carcinogenicity Signatures
Set type: small molecule perturbation
Association: gene-small molecule perturbation associations by differential expression of gene following small molecule perturbation
Measurement: gene expression by L1000 assay

Increased expression (87):
- AGL (amylo-alpha-1,6-glucosidase and 4-alpha-glucanotransferase)
- TBPL1 (TATA-box binding protein like 1)
- COMP (cartilage oligomeric matrix protein)
- HBA1 (hemoglobin subunit alpha 1)
- NUP153 (nucleoporin 153)
- TBX2 (T-box transcription factor 2)
- SLC25A13 (solute carrier family 25 member 13)
- RBP4 (retinol binding protein 4)
- HBB (hemoglobin subunit beta)
- RNF111 (ring finger protein 111)
- CDCA4 (cell division cycle associated 4)
- THOC1 (THO complex subunit 1)
- COXFA4L2 (cytochrome c oxidase hypoxia associated subunit FA4L2)
- WDR91 (WD repeat domain 91)
- BPGM (bisphosphoglycerate mutase)
- NUP205 (nucleoporin 205)
- CYREN (cell cycle regulator of NHEJ)
- VWA1 (von Willebrand factor A domain containing 1)
- MFSD1 (major facilitator superfamily domain containing 1)
- DNAJB2 (DnaJ heat shock protein family (Hsp40) member B2)
- PCYT2 (phosphate cytidylyltransferase 2, ethanolamine)
- ZNF107 (zinc finger protein 107)
- RHEX (regulator of hemoglobinization and erythroid cell expansion)
- CNRIP1 (cannabinoid receptor interacting protein 1)
- ZNF175 (zinc finger protein 175)
- SERPINA1 (serpin family A member 1)
- NRXN2 (neurexin 2)
- ARHGEF10L (Rho guanine nucleotide exchange factor 10 like)
- MGP (matrix Gla protein)
- ENPP2 (ectonucleotide pyrophosphatase/phosphodiesterase 2)
- ADAMTSL4 (ADAMTS like 4)
- DYNC1I1 (dynein cytoplasmic 1 intermediate chain 1)
- SLC5A6 (solute carrier family 5 member 6)
- EIF4ENIF1 (eukaryotic translation initiation factor 4E nuclear import factor 1)
- SMARCB1 (SWI/SNF related BAF chromatin remodeling complex subunit B1)
- IL7 (interleukin 7)
- AHDC1 (AT-hook DNA binding motif containing 1)
- SERPING1 (serpin family G member 1)
- KPNA5 (karyopherin subunit alpha 5)
- BARD1 (BRCA1 associated RING domain 1)
- VLDLR (very low density lipoprotein receptor)
- LRRC61 (leucine rich repeat containing 61)
- GPATCH1 (G-patch domain containing 1)
- CHRFAM7A (CHRNA7 (exons 5-10) and FAM7A (exons A-E) fusion)
- NYNRIN (NYN domain and retroviral integrase containing)
- GOSR1 (golgi SNAP receptor complex member 1)
- EFHD1 (EF-hand domain family member D1)
- NRG2 (neuregulin 2)
- ZMYM6 (zinc finger MYM-type containing 6)
- CCDC102B (coiled-coil domain containing 102B)
- KRT19 (keratin 19)
- VPS52 (VPS52 subunit of GARP complex)
- EBAG9 (estrogen receptor binding site associated antigen 9)
- ASCC2 (activating signal cointegrator 1 complex subunit 2)
- SOD3 (superoxide dismutase 3)
- MKNK1 (MAPK interacting serine/threonine kinase 1)
- MAB21L4 (mab-21 like 4)
- FAM184A (family with sequence similarity 184 member A)
- ASXL2 (ASXL transcriptional regulator 2)
- GDF7 (growth differentiation factor 7)
- NPC1L1 (NPC1 like intracellular cholesterol transporter 1)
- CFI (complement factor I)
- ZNF512B (zinc finger protein 512B)
- CNOT4 (CCR4-NOT transcription complex subunit 4)
- CPNE2 (copine 2)
- ZNF232 (zinc finger protein 232)
- ZNF34 (zinc finger protein 34)
- MAPT (microtubule associated protein tau)
- CA9 (carbonic anhydrase 9)
- TLR4 (toll like receptor 4)
- WDR45B (WD repeat domain 45B)
- ACTR3B (actin related protein 3B)
- HIRIP3 (HIRA interacting protein 3)
- MYT1L (myelin transcription factor 1 like)
- FABP6 (fatty acid binding protein 6)
- HILPDA (hypoxia inducible lipid droplet associated)
- SLC35F6 (solute carrier family 35 member F6)
- CD200 (CD200 molecule)
- DGKG (diacylglycerol kinase gamma)
- SCRG1 (stimulator of chondrogenesis 1)
- MBNL3 (muscleblind like splicing regulator 3)
- NPTN (neuroplastin)
- TRIM26 (tripartite motif containing 26)
- DUSP9 (dual specificity phosphatase 9)
- SCAF8 (SR-related CTD associated factor 8)
- SERPINB10 (serpin family B member 10)
- LGMN (legumain)

Decreased expression (75):
HMG20B BASP1 ACOT9 HAT1 CDC25B CRK MRPS2 MSN PRDX4 CRTAP PAEP REEP5 LOC127933115 LDHD MRPS16 EMC6 LAMTOR2 ATF5 CD320 ADH5 NSMF RAB9A APOO PFKM FSTL1
LSM8 RPL10A UPF3B MTMR11 NACC2 MRM3 MAP3K3 CUEDC2 ID1 UQCR10 GNB2 DHTKD1 RPL18A ECI2 SLC25A6 TSTD1 KRT14 SSNA1 DPM3 ZBED1 ASMTL NDUFS7 DYNC1I2 PPP1R26 POLR2J3
CLPP GIMAP4 MMP3 NXN PSMD6 RPL29 LYSET TMEM187 FIS1 HNRNPH2 CDC42SE1 BORCS6 ABCG1 EVI2A SSR4 MEPCE PDE2A RPL36A DCTN6 AVPI1 GATD3 SNPH ZFHX4 RHOC PMPCA

Gene set: CRCGN017_MCF10A.TP53.M_24H:M06
2,4-diaminoanisole sulfate 11.37 um perturbation at 24 h in MCF10A.TP53.M (Carcinogenome)
